Organism: Homo sapiens
Source: Enrichr library Old CMAP
Set type: genes differentially expressed after treatment with a drug or compound
Resource: http://www.broadinstitute.org/cmap/

Up-regulated or higher (100):
- ST7L (suppression of tumorigenicity 7 like)
- HUS1 (HUS1 checkpoint clamp component)
- OCM2 (oncomodulin 2)
- URB1 (URB1 ribosome biogenesis factor)
- ITGA2B (integrin subunit alpha 2b)
- NR0B2 (nuclear receptor subfamily 0 group B member 2)
- CLTA (clathrin light chain A)
- RECQL5 (RecQ like helicase 5)
- CNTNAP1 (contactin associated protein 1)
- PHF20L1 (PHD finger protein 20 like 1)
- FOXO4 (forkhead box O4)
- TRIM3 (tripartite motif containing 3)
- ACOX1 (acyl-CoA oxidase 1)
- ZNF81 (zinc finger protein 81)
- PVR (PVR cell adhesion molecule)
- TLK1 (tousled like kinase 1)
- FOXG1 (forkhead box G1)
- SLC6A16 (solute carrier family 6 member 16)
- PCDH9 (protocadherin 9)
- PCSK6 (proprotein convertase subtilisin/kexin type 6)
- HOXA11 (homeobox A11)
- MECOM (MDS1 and EVI1 complex locus)
- FLJ11292
- PDK4 (pyruvate dehydrogenase kinase 4)
- CD1A (CD1a molecule)
- ZNF771 (zinc finger protein 771)
- DIAPH2 (diaphanous related formin 2)
- CD68 (CD68 molecule)
- APPBP2 (amyloid beta precursor protein binding protein 2)
- MSC (musculin)
- PSG11 (pregnancy specific beta-1-glycoprotein 11)
- CARTPT (CART prepropeptide)
- MANSC1 (MANSC domain containing 1)
- OGFR (opioid growth factor receptor)
- MAPK7 (mitogen-activated protein kinase 7)
- TNFRSF4 (TNF receptor superfamily member 4)
- MYL4 (myosin light chain 4)
- C3orf18 (chromosome 3 open reading frame 18)
- IRF4 (interferon regulatory factor 4)
- PSG4 (pregnancy specific beta-1-glycoprotein 4)
- DOK4 (docking protein 4)
- SYP (synaptophysin)
- PDE6B (phosphodiesterase 6B)
- CDH6 (cadherin 6)
- KLK8 (kallikrein related peptidase 8)
- LOC100287927
- FHL1 (four and a half LIM domains 1)
- ATP6V0A1 (ATPase H+ transporting V0 subunit a1)
- MRTFB (myocardin related transcription factor B)
- PRELP (proline and arginine rich end leucine rich repeat protein)
- ICAM5 (intercellular adhesion molecule 5)
- ZNF280B (zinc finger protein 280B)
- HOXC10 (homeobox C10)
- RUNX1 (RUNX family transcription factor 1)
- ACSBG1 (acyl-CoA synthetase bubblegum family member 1)
- TADA3 (transcriptional adaptor 3)
- CYP2C9 (cytochrome P450 family 2 subfamily C member 9)
- PCNX2 (pecanex 2)
- DLG3 (discs large MAGUK scaffold protein 3)
- BTN3A1 (butyrophilin subfamily 3 member A1)
- PRDM9 (PR/SET domain 9)
- RHBDF1 (rhomboid 5 homolog 1)
- LILRB2 (leukocyte immunoglobulin like receptor B2)
- CHRNB2 (cholinergic receptor nicotinic beta 2 subunit)
- MAP3K1 (mitogen-activated protein kinase kinase kinase 1)
- RNF17 (ring finger protein 17)
- DAB2 (DAB adaptor protein 2)
- CNTFR (ciliary neurotrophic factor receptor)
- SLC35D2 (solute carrier family 35 member D2)
- C4BPA (complement component 4 binding protein alpha)
- BGLAP (bone gamma-carboxyglutamate protein)
- TTLL5 (tubulin tyrosine ligase like 5)
- TMC7 (transmembrane channel like 7)
- RPL23AP53 (ribosomal protein L23a pseudogene 53)
- BAZ2A (bromodomain adjacent to zinc finger domain 2A)
- LILRA1 (leukocyte immunoglobulin like receptor A1)
- GSDME (gasdermin E)
- RUFY3 (RUN and FYVE domain containing 3)
- MED16 (mediator complex subunit 16)
- IQSEC1 (IQ motif and Sec7 domain ArfGEF 1)
- L3MBTL1 (L3MBTL histone methyl-lysine binding protein 1)
- DCSTAMP (dendrocyte expressed seven transmembrane protein)
- TBX1 (T-box transcription factor 1)
- HIPK3 (homeodomain interacting protein kinase 3)
- ZCCHC4 (zinc finger CCHC-type containing 4)
- ODAM (odontogenic, ameloblast associated)
- ALK (ALK receptor tyrosine kinase)
- APOC1 (apolipoprotein C1)
- SEPTIN8
- ST14 (ST14 transmembrane serine protease matriptase)
- DBNDD1 (dysbindin domain containing 1)
- RORC (RAR related orphan receptor C)
- ANGPTL2 (angiopoietin like 2)
- SLC12A7 (solute carrier family 12 member 7)
- SULT2B1 (sulfotransferase family 2B member 1)
- KIR2DL3 (killer cell immunoglobulin like receptor, two Ig domains and long cytoplasmic tail 3)
- DLC1 (DLC1 Rho GTPase activating protein)
- HFE (homeostatic iron regulator)
- KMO (kynurenine 3-monooxygenase)
- IL1RAPL2 (interleukin 1 receptor accessory protein like 2)

Down-regulated or lower (100):
- TEP1 (telomerase associated protein 1)
- HSPB6 (heat shock protein family B (small) member 6)
- GNL1 (G protein nucleolar 1)
- FAM86C1P (family with sequence similarity 86 member C1, pseudogene)
- BBOF1 (basal body orientation factor 1)
- ANXA3 (annexin A3)
- KCNK5 (potassium two pore domain channel subfamily K member 5)
- CBFA2T3 (CBFA2/RUNX1 partner transcriptional co-repressor 3)
- TRAIP (TRAF interacting protein)
- CCT6B (chaperonin containing TCP1 subunit 6B)
- ENAH (ENAH actin regulator)
- TCEA2 (transcription elongation factor A2)
- POR (cytochrome p450 oxidoreductase)
- GIT1 (GIT ArfGAP 1)
- SRD5A3 (steroid 5 alpha-reductase 3)
- ASB7 (ankyrin repeat and SOCS box containing 7)
- GSTZ1 (glutathione S-transferase zeta 1)
- ZBTB10 (zinc finger and BTB domain containing 10)
- LIMD2 (LIM domain containing 2)
- UBFD1 (ubiquitin family domain containing 1)
- POLL (DNA polymerase lambda)
- INO80D (INO80 complex subunit D)
- ALG12 (ALG12 alpha-1,6-mannosyltransferase)
- C5 (complement C5)
- LRRC42 (leucine rich repeat containing 42)
- ADGRE2 (adhesion G protein-coupled receptor E2)
- DCLRE1B (DNA cross-link repair 1B)
- DEPDC1 (DEP domain containing 1)
- MACF1 (microtubule actin crosslinking factor 1)
- APPL2 (adaptor protein, phosphotyrosine interacting with PH domain and leucine zipper 2)
- IL18 (interleukin 18)
- RFNG (RFNG O-fucosylpeptide 3-beta-N-acetylglucosaminyltransferase)
- TMEM212 (transmembrane protein 212)
- RNF126P1 (ring finger protein 126 pseudogene 1)
- PKIG (cAMP-dependent protein kinase inhibitor gamma)
- FBXL6 (F-box and leucine rich repeat protein 6)
- NUS1P3 (NUS1 pseudogene 3)
- CBL (Cbl proto-oncogene)
- ANXA2P2 (annexin A2 pseudogene 2)
- ACADS (acyl-CoA dehydrogenase short chain)
- QPCT (glutaminyl-peptide cyclotransferase)
- KRT81 (keratin 81)
- LOC100286972
- FBXO3 (F-box protein 3)
- FHL3 (four and a half LIM domains 3)
- SPIDR (scaffold protein involved in DNA repair)
- ANKRD55 (ankyrin repeat domain 55)
- APOL6 (apolipoprotein L6)
- LIG4 (DNA ligase 4)
- MYL5 (myosin light chain 5)
- SNX16 (sorting nexin 16)
- DOLPP1 (dolichyldiphosphatase 1)
- FLT4 (fms related receptor tyrosine kinase 4)
- CBX7 (chromobox 7)
- KDM7A (lysine demethylase 7A)
- TTC33 (tetratricopeptide repeat domain 33)
- VPS33A (VPS33A core subunit of CORVET and HOPS complexes)
- ZNF428 (zinc finger protein 428)
- TMEM187 (transmembrane protein 187)
- SH3GLB2 (SH3 domain containing GRB2 like, endophilin B2)
- PPDPF (pancreatic progenitor cell differentiation and proliferation factor)
- TWSG1 (twisted gastrulation BMP signaling modulator 1)
- SGK1 (serum/glucocorticoid regulated kinase 1)
- MCRS1 (microspherule protein 1)
- THBS3 (thrombospondin 3)
- PTCD1 (pentatricopeptide repeat domain 1)
- SLITRK5 (SLIT and NTRK like family member 5)
- SOX12 (SRY-box transcription factor 12)
- RPAP2 (RNA polymerase II associated protein 2)
- ARHGAP11A (Rho GTPase activating protein 11A)
- KIF13B (kinesin family member 13B)
- TUT1 (terminal uridylyl transferase 1, U6 snRNA-specific)
- SLC12A2 (solute carrier family 12 member 2)
- PLA2G15 (phospholipase A2 group XV)
- RHBDF2 (rhomboid 5 homolog 2)
- CHPF (chondroitin polymerizing factor)
- GMEB1 (glucocorticoid modulatory element binding protein 1)
- SCUBE3 (signal peptide, CUB domain and EGF like domain containing 3)
- LRRK1 (leucine rich repeat kinase 1)
- CAPN15 (calpain 15)
- NAG18
- NACA2 (nascent polypeptide associated complex subunit alpha 2)
- PAFAH1B2 (platelet activating factor acetylhydrolase 1b catalytic subunit 2)
- SPTLC3 (serine palmitoyltransferase long chain base subunit 3)
- SPA17 (sperm autoantigenic protein 17)
- TRAPPC14 (trafficking protein particle complex subunit 14)
- SPATA2L (spermatogenesis associated 2 like)
- PTPN4 (protein tyrosine phosphatase non-receptor type 4)
- BAG4 (BAG cochaperone 4)
- MTSS2 (MTSS I-BAR domain containing 2)
- ALS2CL (ALS2 C-terminal like)
- HEMK2 (HemK methyltransferase 2, ETF1 glutamine and histone H4 lysine)
- MSANTD2 (Myb/SANT DNA binding domain containing 2)
- FOXM1 (forkhead box M1)
- CIAO3 (cytosolic iron-sulfur assembly component 3)
- PDLIM2 (PDZ and LIM domain 2)
- ZNF862 (zinc finger protein 862)
- MON1B (MON1 vesicular trafficking associated B)
- CCRL2 (C-C motif chemokine receptor like 2)
- POM121 (POM121 transmembrane nucleoporin)

Gene list: fluorocurarine-2521
